# FGFR1

Organism: Homo sapiens
Source: Harmonizome dataset CM4AI KOLF21J CRISPRi Gene Perturbation Atlas
Set type: gene perturbation
Association: gene-gene perturbation associations by differential expression of gene A following perturbation of gene B
Measurement: gene expression by RNA-seq

fibroblast growth factor receptor 1. The protein encoded by this gene is a member of the fibroblast growth factor receptor (FGFR) family, where amino acid sequence is highly conserved between members and throughout evolution. FGFR family members differ from one another in their ligand affinities and tissue distribution. A full-length representative protein consists of an extracellular region, composed of three immunoglobulin-like domains, a single hydrophobic membrane-spanning segment and a cytoplasmic tyrosine kinase domain. The extracellular portion of the protein interacts with fibroblast growth factors, setting in motion a cascade of downstream signals, ultimately influencing mitogenesis and differentiation. This particular family member binds both acidic and basic fibroblast growth factors and is involved in limb induction. Mutations in this gene have been associated with Pfeiffer syndrome, Jackson-Weiss syndrome, Antley-Bixler syndrome, osteoglophonic dysplasia, and autosomal dominant Kallmann syndrome 2. Chromosomal aberrations involving this gene are associated with stem cell myeloproliferative disorder and stem cell leukemia lymphoma syndrome. Alternatively spliced variants which encode different protein isoforms have been described; however, not all variants have been fully characterized. [provided by RefSeq, Jul 2008] (NCBI Entrez Gene Database, 2260)

Increased expression (243):
LRRD1, OR2B6, NCF1, RIMBP2, MRPL53, OR10A4, CCL5, GJB1, AADACL3, KCNJ1, GRIA2, TM4SF1, EPPIN, PDYN, CARD18, AKR7L, COLEC10, MS4A4A, LIPN, BSND, AKR1C2, FGL2, CRB1, PRSS41, SSTR3,
MYOM2, REN, TBATA, ATOH1, PRDM12, BMP3, LGALS4, MYO1A, OIT3, SLC22A7, STEAP4, ZNF804A, MUC20, LRRC61, WNT8A, TRIM77, ARHGEF15, BRINP3, BSX, FAM194C, C1orf141, DLL4, S100A1, S100A5, PNOC,
CYP4A22, LOC124901872, GPR35, ACER1, SPEM1, RHCG, OR2T8, SAG, DOK7, GRAP, GCSAM, TBC1D8, SELP, SQOR, CCDC198, PNMA6F, SMIM32, FAM240A, REELD1, CIMAP1C, RHEX, UBE2L5, MAJIN, TENT5D, H2BW1,
DYNAP, LRRC71, GTSF1, OR6C6, WNT11, IRF5, MAGEB2, TUBA3E, LIPJ, ATP13A4, ERAS, TAS2R3, PLVAP, DAO, DNASE2B, OVOL3, SAA2, CCR7, CCR3, SPDYC, LSP1, CREB3L3, BARHL1, RNF113B, TPTE,
TLR1, NKAPL, SCN3A, GP2, DQX1, AQP9, NOX1, DUOX2, OR1M1, WFDC6, WFDC8, FAM177B, GRIN1, MRLN, EPO, FAM25G, ELANE, PDCD1, SCGB1A1, CIDEA, CMTM5, AKR1B15, IGFBP1, NPFFR1, SPINK9,
NT5C1B, CTSS, CALY, SERPINB3, SERPINB8, ESPNL, LAMB4, ADAM18, LGALS9C, SIGLEC11, SCNN1B, POU2AF1, LMOD2, VWA3B, TSPAN1, LRRK2, IGF2, ISL1, KLK4, NT5DC4, GOLGA8R, GPBAR1, SLC51B, IFNE, TTC36,
TAS2R40, OR10G3, PADI4, AOC1, LPO, ASCL1, TLDC2, PODN, CYP4B1, PPEF2, APOL6, CD34, DBH, APOA5, RNASEK, TSNAXIP1, RFXANK, CALM1, HS3ST1, ITPA, PPP1CB, LIN7A, SCGB2B2, ARHGEF17, ITCH,
EFHD1, ACP5, KLRB1, FRMD1, SNX7, LRRC36, CFP, FREM2, COL10A1, RSAD2, ACP4, USP51, VPS35, NUP85, C2CD4B, IRF3, CRCP, RAB8B, ZNF333, TBC1D13, TUBG1, ARMCX6, NOB1, SRI, LRRC9,
ATRAID, TMT1A, ANAPC5, MANBA, TFE3, EFR3A, RHBDF2, MORF4L1, COX15, CTDSP2, CCDC183, CYP20A1, POMZP3, IARS1, RSPH1, SNAPC2, PROKR1, OR56A3, GUCY2F, PABPC1L2B, AVP, PEAK3, IQGAP3, PNN, EIF4EBP3,
PRPF40B, MOCOS, MTCH1, FAXDC2, KIAA0825, DRC8, PHKG2, LRP10, ATXN1, DENND5B, GTF3A, BRD3OS, RPL12, TSEN34, KLK10, PIK3R3, MRPS9, RPL37

Decreased expression (135):
KIF12, FGF8, CLIC5, ITIH2, OXT, MAGED4, ACVRL1, TBC1D10C, SLC9C2, MUSK, CCL25, RPA4, WDR26, RAB7B, C5orf46, SLC25A41, SCN3B, TRIM29, TMEM184A, ACRBP, C22orf15, XCL1, AQP7, TMPRSS4, GGACT,
NAAA, MEOX2, SLC46A2, TEX53, RSPH6A, MPIG6B, GLUD2, TTC16, CD300A, FCER1G, JAK2, VCAN, SPATC1, KCNIP1, METTL9, RICTOR, PHF23, TUNAR, BRIP1, FGFR1, NARS2, SELENOM, RHOB, BEND4, TSPAN11,
DDB1, ZNF544, EFHC1, CR1, ANAPC2, PCSK1, GABRB2, ZNF417, KMT2A, MYO5A, NDRG2, PUS10, MLST8, POLR2B, SLC35G1, GCNT2, ENTPD4, LRRN3, MYO5B, AGTPBP1, TEX22, PDE7A, CSGALNACT2, PCDHA12, CATSPERB,
MAGI3, RGS6, SPG21, GFY, VPS37A, TOP3A, MGST2, ESYT2, CCDC24, NPIPA6, MIXL1, SCTR, TIMELESS, TTBK1, KANSL1L, ANO1, CIAO2B, PCMTD2, PDZD8, PKP3, CNP, HACE1, ENO2, WDR86, USP49,
ASB2, ASPHD1, COQ9, SGK2, PTPN18, RDH12, KCNAB3, SMIM14, ATG9A, AARS1, BHLHE40, CDC42, ASB16, LRRC55, AP5S1, COL8A2, MANSC4, NT5E, FHL1, KICS2, CPVL, CDC42EP2, SRGAP1, PRMT6, PPP2R2D,
SDR42E1, ATF7IP2, S1PR5, JUP, NDUFS5, ELMO1, SH3RF1, ZFP1, SLC16A12, TMEM127
